# Tolazamide-1500 mg/kg in CMC-Rat-Heart-3d

Organism: Rattus norvegicus
Source: Enrichr library DrugMatrix
Set type: genes differentially expressed in rat or human cells and tissues after a compound
Resource: https://ntp.niehs.nih.gov/drugmatrix/

Up-regulated or higher (281):
Abcb10, Abcc1, Abi1, Abra, Acat1, Adamts1, Add3, Adipor2, Adora3, Ahdc1, Ak3, Akap1, Anp32a, Aoc3, Arhgef12, Arrdc2, Atp2b1, Atp5f1a, Atp6v1c1, Baat, Babam1, Bach1, Banf1, Bmpr2, Brd2,
Cacna2d1, Camk2g, Casq2, Cavin1, Cavin3, Cblb, Ccdc86, Ccnd2, Ccnt2, Cd47, Cd63, Cdc42, Cdh13, Cdk19, Cdv3l1, Chd7, Cisd1, Cisd2, Clcn1, Cldnd1, Clic2, Clp1, Cops4, Copz1, Cox17,
Cox6a2, Cox8b, Cpd, Cpne3, Creg1, Cryab, Csde1, Ctsl, Cul3, Cul5, Cxxc5, Cyp26b1, Cyp4b1, Cyp51, Dab2ip, Dapk1, Dcn, Ddc, Ddx24, Ddx6, Depp1, Desi2, Dkc1, Dnajb9, Dsp,
Dus1l, Dusp2, Dusp7, Efnb3, Egln1, Ehd4, Eif3a, Eif3g, Enc1, Eps8, Erg, Etfb, Fam162a, Fitm2, Fkbp5, Foxa3, Fyttd1, Galnt2, Gapvd1, Gbe1, Gda, Gga3, Ghdc, Glod5, Glul,
Gnao1, Gpatch8, Gpc1, Gpcpd1, Gpr21, Gsk3b, Hacd2, Hand1, Hip1, Hipk2, Hmga2, Homer2, Hrg, Hspa5, Hspb6, Igfbp3, Ikzf5, Inhbe, Ints13, Irf2bpl, Isg20l1, Itga7, Itgb1bp2, Itm2c, Ivns1abp,
Jade1, Kcna2, Kcnk3, Klc1, Klf15, Klf4, Klf6, Klf7, Klf9, Kmt5a, Kmt5c, Ldb3, Lman1, Lmcd1, Lmod2, Macrod1, Maf, Magt1, Man2a2, Map3k12, Med1, Mef2a, Mgat3, Mmp2, Mpp1,
Mrpl18, Mrpl43, Mrpl45, Mrps5, Msi2, Msl2, Mtdh, Mtmr9, Mxd4, Myadml2, Mylk3, Myo9b, Mypn, Ndufb11, Ndufb7, Nf1, Nfib, Nlgn2, Nptxr, Nsa2, Nt5e, Optn, Oxr1, Paics, Palm2akap2,
Papola, Park7, Pcmtd2, Pdk4, Pdlim5, Pecr, Penk, Perp, Pgap2, Pgap6, Phospho1, Plcg1, Plpp3, Popdc2, Ppargc1a, Ppp1r18, Ppp1r3c, Ppp3ca, Prkaa2, Psma4, Psma6, Psmd2, Psmd4, Psme1, Pts,
Pum1, Pxmp4, Qki, Rab8b, Rabl6, Rai14, Rasa1, Rbm25l1, Rbpms, Resf1, Rgs5, Rhoa, Rnf166, Rock2, Rpp14, Rps8, Rrad, Rrp7a, Rtn4, Rxrg, S100b, Scn4a, Scn7a, Secisbp2l, Sertad2,
Sesn1, Sgcb, Slc25a30, Slc25a4, Slc4a4, Slc6a18, Slc7a9, Snw1, Sod1, Spop, Sptbn1, Srrm2, Stat3, Stmp1, Stt3b, Stx4, Stx7, Dst, Tacr1, Tcf4, Tcp1, Tle5, Tln2, Tmed7, Tmed9,
Tmem256, Tnni3, Tnrc6a, Tob2, Tor1aip1, Trappc5, Trim72, Trio, Tsc22d4, Ttc28, Ttn, Txlnb, Txn1, Txnip, Ube2b, Ube2g1, Ube2g2, Uqcc2, Usp2, Usp7, Utp3, Vps25, Vps51, Wbp1l, Wbp2,
Wdr37, Xirp1, Ybx1, Zbtb7a, Zdhhc20, Zeb1

Down-regulated or lower (319):
Acaa2, Acadl, Acadm, Acads, Acadvl, Ackr3, Acot13, Acox1, Acta1, Acta2, Adprhl1, Afg3l2, Agl, Agrn, Akr1a1, Akr1b1, Akt1, Akt2, Alas1, Alas2, Ankrd10, Ankrd13c, Anxa1, Anxa5, Apoo,
Arap1, Arf4, Arf5, Arhgap21, Arid2, Arl2bp, Arl8b, Atad1, Atp1b1, Atp5f1d, Atp5mc3, Atp5pb, Atp6v1f, Babam2, Bckdk, Bmal1, Bola3, Bri3, Bsg, Btbd1, C20h6orf136, Calm2, Casq1, Cav1, Ccdc80,
Ccni, Cd48, Cd74, Cdipt, Chchd3, Chpt1, Ciapin1, Cidea, Ckm, Clns1a, Cltc, Clu, Coa5, Col4a1, Col4a5, Copa, Copb2, Coq3, Cox18, Cox5a, Cox7a2l, Cox7b, Cpt1b, Cpt2, Crat,
Cs, Csrp1, Csrp3, Ctbp1, Cycs, Dctn5, Decr1, Dennd5a, Dlat, Dnaja2, Dnpep, Dstn, Dusp3, Dynlt3, Eci3, Egln3, Eif4a1, Eln, Emc2, Ezr, Fabp4, Fam120a, Fam89b, Fblim1, Fbln5,
Fkbp1a, Flna, Fundc1, G0s2, Gask1b, Gclm, Gdi2, Gja1, Gpx3, Grpel1, Gstp1, Guk1, Gypc, Hacd1, Hadh, Hcfc1r1, Hhatl, Hk1, Hmgn3, Hopx, Hprt1, Hsbp1, Hspa8, Hspb8, Hspe1,
Htra1, Ibsp, Id3, Idh3a, Idh3g, Igfbp5, Immt, Inpp5a, Isca1, Kat2b, Kgd4, Kiaa1191, Kmt2b, Lamb1, Lamp1, Lamtor1, Ldha, Ldhal1, Lhfpl6, Lix1l, LOC100910973, LOC685548, LOC690109, Lsm5, Ltbp4,
Luc7l2, Lum, Maf1, Marchf6, Mavs, Mccc1, Mdh1, Mdh2, Mfap5, Mfn2, Mgp, Micos10, Mif, Miga2, Mims1, Mlip, Mmp15, Mpc1, Mrfap1, Mrpl17, Mrps16, Mrps23, Mrps33, Mrps35, Mrps9,
Msrb1, Mtch2, Mtx2, Mybpc3, Myh11, Myh9, Myl3, Nap1l4, Ndfip1, Ndrg4, Ndufa10l1, Ndufa5, Ndufb10, Ndufb5, Ndufb8, Ndufs7, Ndufv2, Nek7, Nek9, Nme2, Nnt, Nr0b2, Nrep, Nudt4, Ola1,
Oxa1l, P4hb, Pabir1, Pacsin2, Pcbp1, Pdk1, Pdk2, Pgam1, Pgk1, Pgm2, Phldb1, Phpt1, Pkig, Pklr, Plec, Pmp22, Pole4, Popdc1, Ppfibp1, Ppif, Ppp1cb, Ppp2r1b, Prdx1, Prdx2, Prph,
Psma1, Psmd6, Ptgr2, Ptpn11, Rab11a, Rab11b, Rack1, Raly, Ran, Rangrf, Rbis, Rbm39, Rcan2, Rere, Rhot1, Rnase4, Rnps1, Rpl10, Rpl29, Rpl39, Rpl6, Rps15, Rps20, Rps6, Rpsa,
S100a4, Samm50, Sccpdh, Scoc, Scp2, Sdcbp, Sdhd, Sec31a, Selenof, Selenop, Serf2, Shank3, Sirt5, Slain2, Slc12a7, Slc25a20, Slc25a3, Slc38a2, Slc4a3, Sln, Smad5, Smim7, Snx3, Sod2, Sorbs1,
Spag9, Sparc, Spink8, Srsf11, Stard7, Stmn1, Sub1, Suclg1, Sulf2, Sypl1, Tagln, Tagln2, Tfrc, Timm10, Tmcc2, Tmed2, Tmem126a, Tmem14c, Tmem38a, Tmem41a, Tmem65, Tnni3k, Tnnt2, Tpd52l1, Tpm1,
Tpm4, Tpt1, Trak1, Tspan12, Tspan3, Tuba1b, Tubb4b, Uba2, Ucp2, Uqcrc2, Urgcp, Usp14, Vdac2, Vdac3, Vim, Vps29, Wdr13, Ybx3, Ywhah
